Organism: Homo sapiens
Source: Enrichr library LINCS L1000 Chem Pert
Set type: genes differentially expressed after treatment with a drug or compound
Resource: https://clue.io/

Up-regulated or higher (83):
- AASS (aminoadipate-semialdehyde synthase)
- ABCA1 (ATP binding cassette subfamily A member 1)
- AKT1 (AKT serine/threonine kinase 1)
- ALDOB (aldolase, fructose-bisphosphate B)
- ANKRD12 (ankyrin repeat domain 12)
- APOE (apolipoprotein E)
- ATAD2 (ATPase family AAA domain containing 2)
- ATF7IP2 (activating transcription factor 7 interacting protein 2)
- BMP3 (bone morphogenetic protein 3)
- BNC2 (basonuclin zinc finger protein 2)
- C5 (complement C5)
- CANT1 (calcium activated nucleotidase 1)
- CAPRIN1 (cell cycle associated protein 1)
- CASKIN2 (CASK interacting protein 2)
- CCNF (cyclin F)
- CD81 (CD81 molecule)
- CD93 (CD93 molecule)
- CDHR1 (cadherin related family member 1)
- CDKN2D (cyclin dependent kinase inhibitor 2D)
- CGGBP1 (CGG triplet repeat binding protein 1)
- CLEC4A (C-type lectin domain family 4 member A)
- CLN3 (CLN3 lysosomal/endosomal transmembrane protein, battenin)
- COX7A2 (cytochrome c oxidase subunit 7A2)
- COX7B (cytochrome c oxidase subunit 7B)
- CRTC3 (CREB regulated transcription coactivator 3)
- DAXX (death domain associated protein)
- DIAPH1 (diaphanous related formin 1)
- DICER1 (dicer 1, ribonuclease III)
- EDA (ectodysplasin A)
- EDA2R (ectodysplasin A2 receptor)
- EP300 (EP300 lysine acetyltransferase)
- ERC2 (ELKS/RAB6-interacting/CAST family member 2)
- ERGIC3 (ERGIC and golgi 3)
- ERLIN1 (ER lipid raft associated 1)
- GTF2E2 (general transcription factor IIE subunit 2)
- GTSE1 (G2 and S-phase expressed 1)
- HSP90B1 (heat shock protein 90 beta family member 1)
- HSPH1 (heat shock protein family H (Hsp110) member 1)
- INVS (inversin)
- JUN (Jun proto-oncogene, AP-1 transcription factor subunit)
- KCND3 (potassium voltage-gated channel subfamily D member 3)
- LHX1 (LIM homeobox 1)
- LINC00472 (long independently transcribed non-coding RNA 472)
- LOC100170939
- LOXL1 (lysyl oxidase like 1)
- LYRM1 (LYR motif containing 1)
- MBNL2 (muscleblind like splicing regulator 2)
- MDN1 (midasin AAA ATPase 1)
- METTL4 (methyltransferase 4, N6-adenosine)
- MISP (mitotic spindle positioning)
- MSX1 (msh homeobox 1)
- MYLK (myosin light chain kinase)
- NOC2L (NOC2 like nucleolar associated transcriptional repressor)
- NPRL2 (NPR2 like, GATOR1 complex subunit)
- PHGDH (phosphoglycerate dehydrogenase)
- PKP3 (plakophilin 3)
- PLXDC1 (plexin domain containing 1)
- PLXNA1 (plexin A1)
- POLD4 (DNA polymerase delta 4, accessory subunit)
- PTK2B (protein tyrosine kinase 2 beta)
- RBFOX1 (RNA binding fox-1 homolog 1)
- RFPL2 (ret finger protein like 2)
- RFX1 (regulatory factor X1)
- RGS5 (regulator of G protein signaling 5)
- RIMS2 (regulating synaptic membrane exocytosis 2)
- RPA1 (replication protein A1)
- RPAP1 (RNA polymerase II associated protein 1)
- RPL18 (ribosomal protein L18)
- RPN1 (ribophorin I)
- SEC63 (SEC63 protein translocation regulator)
- SIKE1 (suppressor of IKBKE 1)
- SKIC2 (SKI2 subunit of superkiller complex)
- SLC22A1 (solute carrier family 22 member 1)
- SLC30A10 (solute carrier family 30 member 10)
- SLC35F6 (solute carrier family 35 member F6)
- SLC3A2 (solute carrier family 3 member 2)
- SOX11 (SRY-box transcription factor 11)
- SPACA9 (sperm acrosome associated 9)
- SSTR3 (somatostatin receptor 3)
- STAT5B (signal transducer and activator of transcription 5B)
- SYNGR3 (synaptogyrin 3)
- TMEM258 (transmembrane protein 258)
- VAMP2 (vesicle associated membrane protein 2)

Down-regulated or lower (23):
ACOT9, ACSBG1, ALX3, APMAP, ATF7IP, BCAT1, BCL7A, BRD3OS, CUL9, DLEC1, ECE2, FGA, FRZB, GMDS, GTF2A2, IGFBP1, ITGA2B, ME2, MTCL1, NPR2, NRIP3, SESN1, YRDC

Gene set: CPC006 VCAP 24H-isoliquiritigenin-10.0
